Gene set: AB-63-UX23_1uM
Species: Homo sapiens
Database: Harmonizome dataset NIBR DRUG-seq U2OS MoA Box Gene Expression Profiles
Description: Dose=1uM, 1-(5-Isoquinolinesulfonyl)-2-Methylpiperazine (Novartis, 3542)
Link: https://pubchem.ncbi.nlm.nih.gov/compound/3542
Set type: drug perturbation
Association: gene-drug perturbation associations by differential expression of gene following drug perturbation
Measurement: gene expression by RNA-seq

Increased expression (3):
MYL12B GPX4 LGALS3BP
